Genes Changed In The Heart Of Dox Treated FRDAkd Mice After 4 Wk Rescue GSE98790
Homo sapiens, Enrichr library HDSigDB Human 2021

Study: GSE98790
Set type: gene signatures collected for Huntington's disease research
Resource: https://www.hdinhd.org/

Genes (237):
SPTB, CYGB, RPL23, CCL21, FAM234A, UBC, MRC1, SMIM29, AQP1, RPA3, ANGPTL2, KLF7, NOMO2, AKAP8L, MS4A7, UAP1L1, GSTA5, RHOBTB2, C1QA, LTO1, ATXN2, AKAP7, FLVCR2, SAMD4A, THA1P,
HCN2, SLC24A3, TRIQK, COX7A2P2, NFIX, PEX6, CDC14B, SORT1, CEP85, COX7A2, GSTA1, TNXA, LRP11, COMMD3, HSPA1B, LYZ, ANO10, ART5, CALM3, ALDH4A1, DBP, FAM229B, DCT, GSTA3, NRBP2,
C1QC, LMTK2, CLEC3B, MS4A6A, SMPDL3A, PTPRS, UNC93B1, LYNX1, PFKL, FXN, MIF4GD, EPHX1, ADSS1, ULK2, EMP3, FBXL22, BBLN, CPQ, AXL, MAPK14, MCF2L, MYBPC2, GUCD1, RPL39, POFUT1,
KCNK3, CD300LD, DENND2B, CLEC4D, SPTBN1, SCN4B, KCNIP2, PCYT1A, PSMA3, TLR2, ZMIZ2, P2RY13, ACSS2, PLA1A, MYO1F, LYNX1-SLURP2, ITGB3BP, ICAM1, NOTCH4, CCR5, FAM76A, VKORC1, NME5, FLT1, TBXAS1,
MLXIPL, NFIL3, MID1IP1, ANPEP, ACY3, SLC17A7, CAMTA2, IER3, UBAP2L, PGM5, FGF16, GRN, IGSF1, YBX2, SLC40A1, SELENOF, LIMS2, TYROBP, CD300LF, CALM2, MRGPRF, DPP8, STARD3NL, TCF21, TNXB,
SRL, CRYBA4, THBS2, EEF1E1, UBE3B, CCND2, IDH1, LGMN, TREM2, NIP7, GCHFR, SNRPD1, C1QB, PCOLCE2, SLC11A1, DPY30, BAG3, TNNT1, SLC41A3, CIART, RNASE4, NACC2, CYCS, TBC1D10C, PXMP2,
S100A6, UBB, SRRM2, EBPL, FCGR2C, COQ10B, OTOP1, MS4A6E, GHR, ADAM19, DHX32, TRPC4AP, ZNF333, OPLAH, TPP2, P4HA1, SYVN1, ENTPD4, ZNF136, RARB, FCGR2B, SLC25A38, MREG, CNKSR3, STIP1,
CTNNAL1, PFN2, ATPAF2, CDC14C, COG6, AFMID, GNB3, ZNF670, DNAJA4, DNAJB2, CIBAR1, HS3ST1, CLEC6A, CAMK2B, PABPC4, OR2L13, MKKS, DYNLT2B, GTPBP2, VAT1, VSIG4, UBA3, DAG1, NCKAP1L, GSTA2,
CHMP3, GIPC1, TPST1, RNF103-CHMP3, WIF1, NOMO3, NOMO1, CDKN1A, PROS1, SDC2, KMT5A, MYBPC3, LDHD, SCUBE2, ARHGEF19, ENTPD2, MLF1, CBR3, FCGR2A, HMGN5, SMTN, CRELD2, FCF1, ADGRE1, ABRA,
XBP1, HSPA1A, QPCT, GPNMB, DIO2, DCAKD, AIF1, PDLIM2, PRDX4, ASAH1, GMFG, CDS1
